# Meloxicam_MIA PaCa-2

Organism: Homo sapiens
Source: Harmonizome dataset Tahoe Therapeutics Tahoe 100M Perturbation Atlas
Set type: drug perturbation
Association: gene-drug perturbation associations by differential expression of gene following drug perturbation
Measurement: gene expression by RNA-seq

Meloxicam perturbation in MIA PaCa-2 cell line (Tahoe Therapeutics)

Increased expression (100):
- ERRFI1 (ERBB receptor feedback inhibitor 1)
- GPRC5A (G protein-coupled receptor class C group 5 member A)
- HSP90AB1 (heat shock protein 90 alpha family class B member 1)
- PLEC (plectin)
- ANGPTL4 (angiopoietin like 4)
- TMSB4X (thymosin beta 4 X-linked)
- ARRDC3 (arrestin domain containing 3)
- CCDC200 (coiled-coil domain containing 200)
- IFIT2 (interferon induced protein with tetratricopeptide repeats 2)
- SEMA3A (semaphorin 3A)
- ERO1A (endoplasmic reticulum oxidoreductase 1 alpha)
- NEDD4L (NEDD4 like E3 ubiquitin protein ligase)
- AREG (amphiregulin)
- SGK1 (serum/glucocorticoid regulated kinase 1)
- IFIT3 (interferon induced protein with tetratricopeptide repeats 3)
- EIF2AK2 (eukaryotic translation initiation factor 2 alpha kinase 2)
- TSC22D1 (TSC22 domain family member 1)
- SLC16A3 (solute carrier family 16 member 3)
- HNRNPH1 (heterogeneous nuclear ribonucleoprotein H1)
- SOD2 (superoxide dismutase 2)
- DDIT4 (DNA damage inducible transcript 4)
- ZDHHC14 (zDHHC palmitoyltransferase 14)
- TNFAIP2 (TNF alpha induced protein 2)
- CXCL5 (C-X-C motif chemokine ligand 5)
- GCLC (glutamate-cysteine ligase catalytic subunit)
- RCAN1 (regulator of calcineurin 1)
- CADM2 (cell adhesion molecule 2)
- DNAJA2 (DnaJ heat shock protein family (Hsp40) member A2)
- PARP14 (poly(ADP-ribose) polymerase family member 14)
- TP63 (tumor protein p63)
- PFKFB4 (6-phosphofructo-2-kinase/fructose-2,6-biphosphatase 4)
- IFIT1 (interferon induced protein with tetratricopeptide repeats 1)
- RGS5 (regulator of G protein signaling 5)
- NFE2L1 (NFE2 like bZIP transcription factor 1)
- LHX1 (LIM homeobox 1)
- DNAJA1 (DnaJ heat shock protein family (Hsp40) member A1)
- EREG (epiregulin)
- BIRC3 (baculoviral IAP repeat containing 3)
- NR4A1 (nuclear receptor subfamily 4 group A member 1)
- HDAC9 (histone deacetylase 9)
- COL17A1 (collagen type XVII alpha 1 chain)
- ALDH7A1 (aldehyde dehydrogenase 7 family member A1)
- GRIPAP1 (GRIP1 associated protein 1)
- IRF2BP2 (interferon regulatory factor 2 binding protein 2)
- IER2 (immediate early response 2)
- UPP1 (uridine phosphorylase 1)
- ZFP36L1 (ZFP36 like 1 zinc finger CCCH-type)
- DDX60L (DExD/H-box 60 like)
- AFAP1 (actin filament associated protein 1)
- SPRY1 (sprouty RTK signaling antagonist 1)
- TNIP1 (TNFAIP3 interacting protein 1)
- F2R (coagulation factor II thrombin receptor)
- SEMA4B (semaphorin 4B)
- PLK2 (polo like kinase 2)
- BBX (BBX high mobility group box domain containing)
- SLC2A3 (solute carrier family 2 member 3)
- PRKAR1A (protein kinase cAMP-dependent type I regulatory subunit alpha)
- CBX1 (chromobox 1)
- CYP51A1 (cytochrome P450 family 51 subfamily A member 1)
- HEXIM1 (HEXIM P-TEFb complex subunit 1)
- DTX3L (deltex E3 ubiquitin ligase 3L)
- ATXN1 (ataxin 1)
- GRAMD1B (GRAM domain containing 1B)
- SOX9 (SRY-box transcription factor 9)
- PRNP (prion protein (Kanno blood group))
- CTSB (cathepsin B)
- CD164 (CD164 molecule)
- DOK3 (docking protein 3)
- RIGI (RNA sensor RIG-I)
- ILF3 (interleukin enhancer binding factor 3)
- PARP9 (poly(ADP-ribose) polymerase family member 9)
- RSAD2 (radical S-adenosyl methionine domain containing 2)
- STIP1 (stress induced phosphoprotein 1)
- FDPS (farnesyl diphosphate synthase)
- TRANK1 (tetratricopeptide repeat and ankyrin repeat containing 1)
- AFF3 (ALF transcription elongation factor 3)
- IRAK2 (interleukin 1 receptor associated kinase 2)
- LMO7 (LIM domain 7)
- UPRT (uracil phosphoribosyltransferase homolog)
- PPP1R15A (protein phosphatase 1 regulatory subunit 15A)
- AP2M1 (adaptor related protein complex 2 subunit mu 1)
- SHC1 (SHC adaptor protein 1)
- JAG1 (jagged canonical Notch ligand 1)
- PTP4A2 (protein tyrosine phosphatase 4A2)
- ZBTB4 (zinc finger and BTB domain containing 4)
- IFIH1 (interferon induced with helicase C domain 1)
- FN1 (fibronectin 1)
- CXCL3 (C-X-C motif chemokine ligand 3)
- IGFBP3 (insulin like growth factor binding protein 3)
- ACYP2 (acylphosphatase 2)
- PLEKHA5 (pleckstrin homology domain containing A5)
- HBEGF (heparin binding EGF like growth factor)
- INSIG1 (insulin induced gene 1)
- CXCL2 (C-X-C motif chemokine ligand 2)
- HKDC1 (hexokinase domain containing 1)
- NFKBIA (NFKB inhibitor alpha)
- VHL (von Hippel-Lindau tumor suppressor)
- SPRY2 (sprouty RTK signaling antagonist 2)
- MAFF (MAF bZIP transcription factor F)
- HMGCS1 (3-hydroxy-3-methylglutaryl-CoA synthase 1)

Decreased expression (100):
GAPDH, VIM, TMSB10, PTMA, MT2A, DST, UBC, CD44, HSP90B1, GBE1, TM4SF1, RPS8, POTEF, HSPA5, APP, SMURF2, RPS27A, ACTG1, FMNL2, DLG1, JMJD1C, RPL26, AHNAK, RPL23, FNIP1,
FLNB, ERC1, TRIO, P4HB, NPM1, RPLP2, ENO1, EEF2, RPL37A, RPS12, RPS6, CAPRIN2, BIRC6, ZFAND3, NFAT5, RPL12, SLC38A2, EIF4A1, ITGB1, RPL19, EHBP1, SRGAP1, SLC4A7, RBM25, SPAG9,
RPS23, ANKRD11, PIAS2, ZMYND8, NF1, SMURF1, WSB1, WWTR1, IMMP2L, RPL5, DENND5A, UBR4, RABGEF1, ASAP1, GOLGA4, RTN4, ANKRD12, SRPK2, OGA, EZR, LRRFIP1, BRWD1, PUM2, ASAP2, TOP1,
USP34, YBX1, CSNK1A1, CMIP, FBXO11, RAB7A, RPS24, GNB1, ASH1L, RPL37, PRKDC, CUL3, UAP1, HSP90AA1, CTNNA1, SMYD3, TAS2R14, COG5, DNAJC5, RPL9, RACK1, FNDC3B, HIVEP3, ANKHD1, FAF1
